Organism: Homo sapiens
Source: Harmonizome dataset Carcinogenome Chemical Perturbation Carcinogenicity Signatures
Set type: small molecule perturbation
Association: gene-small molecule perturbation associations by differential expression of gene following small molecule perturbation
Measurement: gene expression by L1000 assay

Increased expression (20):
- P4HTM (prolyl 4-hydroxylase, transmembrane)
- ZNF589 (zinc finger protein 589)
- CHN1 (chimerin 1)
- TBPL1 (TATA-box binding protein like 1)
- HDGFL3 (HDGF like 3)
- PNKP (polynucleotide kinase 3'-phosphatase)
- GSTZ1 (glutathione S-transferase zeta 1)
- GPATCH8 (G-patch domain containing 8)
- BACE2 (beta-secretase 2)
- MSRA (methionine sulfoxide reductase A)
- SLC25A14 (solute carrier family 25 member 14)
- NOTCH1 (notch receptor 1)
- MCOLN1 (mucolipin TRP cation channel 1)
- BZW2 (basic leucine zipper and W2 domains 2)
- INPP4B (inositol polyphosphate-4-phosphatase type II B)
- PIP4K2B (phosphatidylinositol-5-phosphate 4-kinase type 2 beta)
- RRS1 (regulator of ribosome synthesis 1)
- BPHL (biphenyl hydrolase like)
- MCM3 (minichromosome maintenance complex component 3)
- MLH1 (mutL homolog 1)

Decreased expression (28):
- ZNF586 (zinc finger protein 586)
- POLR2I (RNA polymerase II subunit I)
- ZMIZ1 (zinc finger MIZ-type containing 1)
- HSD17B11 (hydroxysteroid 17-beta dehydrogenase 11)
- DNAJA3 (DnaJ heat shock protein family (Hsp40) member A3)
- YME1L1 (YME1 like 1 ATPase)
- SLC25A13 (solute carrier family 25 member 13)
- HMG20B (high mobility group 20B)
- PPP2R3C (protein phosphatase 2 regulatory subunit B''gamma)
- ST6GALNAC2 (ST6 N-acetylgalactosaminide alpha-2,6-sialyltransferase 2)
- RGS2 (regulator of G protein signaling 2)
- FGFR4 (fibroblast growth factor receptor 4)
- CNDP2 (carnosine dipeptidase 2)
- ADI1 (acireductone dioxygenase 1)
- HACD3 (3-hydroxyacyl-CoA dehydratase 3)
- TRIB3 (tribbles pseudokinase 3)
- PCNA (proliferating cell nuclear antigen)
- CD320 (CD320 molecule)
- SLC7A5 (solute carrier family 7 member 5)
- ANKRD27 (ankyrin repeat domain 27)
- EGF (epidermal growth factor)
- MAPK13 (mitogen-activated protein kinase 13)
- HERPUD1 (homocysteine inducible ER protein with ubiquitin like domain 1)
- TOR1A (torsin family 1 member A)
- EPHA7 (EPH receptor A7)
- CRISP3 (cysteine rich secretory protein 3)
- LIN37 (lin-37 DREAM MuvB core complex component)
- TES (testin LIM domain protein)

Set: CRCGN014_HEPG2_24H:B11
4'-(chloroacetyl)acetanilide 40.2 um perturbation at 24 h in HEPG2 (Carcinogenome)
